Organism: Rattus norvegicus
Source: Enrichr library TG GATES 2020
Set type: genes differentially expressed in rat or human cells and tissues after a compound
Resource: https://toxico.nibiohn.go.jp/english/

Genes (225):
Abcc3, Abcc4, Abcc8, Abcc9, Ackr3, Acmsd, Acp2, Adamtsl4, Ajuba, Akap5, Akr1c1, Akr7a3, Aldh3a1, Ano7, Dao, Apbb2, Arhgef19, Arpp19, Art2b, Asns, Aspg, Atp11c, Axin2, Azin2, B4galnt1,
Bcl6b, Bkgd, Ca14, Ca3, Cant1, Cavin3, Ccdc127, Ccnb1, Ccne2, Cd14, Cdca8, Cdkl4, Cdkn3, Ceacam1, Cebpz, Ces1d, Cited2, Cldn10, Cldn3, Clec2d2l2, Cmc1, Cmya5, Col4a5, Crat, Crem,
Csk, Csrnp1, Cxcl13, Cyfip2, Cyp17a1, Cyp1a1, Cyp1a2, Cyp1b1, Cyp26a1, Cyp2a1, Cyp2j3, Cyp3a18, Cyp4a8, Cyp8b1, Cystm1, Ddhd1, Dlgap5, Dusp1, Edem1, Ehhadh, Elapor1, Eml4, Enpp2, Enpp3, Entpd5,
Ethe1, Ets2, Exoc3, Exoc3l2, Fabp2, Fam13a, Fam8a1, Fbxl17l1, Fgf21, Fmo1, Fmo5, Ftcd, Gadd45a, Gdf15, Gemin6, Ggct, Ggt5, Glrx, Gls2, GM13377, GM14744, Gpld1, Gprasp2, Gpt, Gsta3,
Gsta4, H6pd, Hacl1, Hes1, Hm13, Homer1, Hsd11b1, Hsph1, Iars2, Id2, Igfbp3, Il1r1, Il33, Inhba, Inmt, Itga6, Itga7, Iyd, Kif20b, Kif22, Kyat1, Lect2, Lepr, Lgsn, Lmo7,
LOC102554883, LOC102555400, Mboat1, Me1, Meox2, Mest, Mgst2, Mme, Mybl1, Nectin3, Neurl3, Nfe2l2, Nox4, Nqo1, Nrbp2, Nrep, Nrg1, Nutf2, Olr59, Otub2, Pabpc1l2a, Pafah1b3, Parpbp, Per2, Perp,
Pik3c2g, Pklr, Pla2g12a, Pm20d2, Pmm1, Pold4, Ppcs, Prodh1, Prxl2c, Ptgis, Ptpdc1, Ptprs, Pttg1, Rab30, Rbm24, Rbp7, Rdh5, Rdx, Retsat, Rgs5, Rhpn2, Rnd2, Rxrg, Scn4b, Sds,
Selenbp1, Sez6, Slc16a13, Slc16a6, Slc17a1, Slc17a3, Slc1a2, Slc22a8, Slc25a48, Slc26a8, Slc27a5, Slc29a1, Slc37a4, Slc3a2, Ca1, Slc4a4, Slc6a6, Slco1a1, Slco1a4, Slco1a6, Snx10, Sox17, Spc24, Spink1, Stac3,
Stk24, Dst, Syngr1, Synpo, Tacc3, Tbx3, Tc2n, Tent5c, Tiparp, Tkfc, Tmem150c, Tmt1b, Tob2, Tsku, Txnrd1, Ube2t, Ube4b, Ugt2b34l1, Uroc1, Vnn1, Vxn, Wipi1, Xpnpep2, Znrf2, Zwint

Set: 24hr 3-methylcholanthrene
